Organism: Mus musculus
Source: Enrichr library RNAseq Automatic GEO Signatures Mouse
Set type: genes differentially expressed between conditions of a GEO RNA-seq study

Up-regulated or higher (250):
Rnps1-ps, Mcm8, Dusp10, Tmem169, Simc1, Abcd2, Cep128, Gm14296, Zfp748, Prmt3, Raf1, Serpina3c, Pygl, Lcor, Kcnj3, Serpina3n, Spata2l, Gm15459, Rbm5, Gm5575, Tmprss7, Sox11, Ctps1, 6820431F20Rik, Gm9726,
Cnbd2, Tcim, Gprasp1, Mdm4, Micu2, Ndc1, Gorab, Cdc50a, Mest, Tstd2, Haus3, Cdca7l, Cyb561a3, Gm28438, Cd36, Elavl1, Adgre1, Cstf2, Natd1, Polk, Utp6, Srbd1, Dusp4, AC149090.1, Evi5,
Fignl1, Rps3a2, Cnmd, Prob1, Naaladl2, Glb1l, Nudt12, RP24-78F23.1, Akna, Serpina3f, Tmem260, 2210418O10Rik, Zfp947, Fam107b, Naa15, Lgals4, Tdrp, Ccdc47, Rap1b, Thap2, Atg4a, Tmem181b-ps, Mettl16, Get4, Samd5,
Sycp2, Nfxl1, Uprt, Gm6756, Ankrd13c, Hbs1l, BC002163, Zfp106, Gm14305, Ddx42, Ptx3, Ncapg2, Ankdd1b, Cog5, Irf8, Slc2a12, Tbc1d19, Myo5a, Mid1, Fam13b, Veph1, Il15, Nab1, Csf1, Lst1,
Tfpi, Lin9, Acad11, Prpf18, Rfc1, Zfp1008, Dmp1, Cdca7, Pln, Serpina3m, Rnd3, Edem1, Zfp182, Kif18a, Prss41, Kdm5a, Serac1, Samd9l, Dync2h1, Zfp407, Cul5, Pigg, Gm5859, H2bc13, Pggt1b,
Fancd2, Gm4631, Prdm15, Cd14, Arap2, Tlr6, Rnf213, Slc18a2, Lrrk2, Helb, Zfp780b, Ice2, Gm15617, 3110001I22RIK, Tmem123, Utp15, Tmem170b, Sumf1, Stk11, Cep85, Ndc80, Nat8f4, 1700030K09Rik, Grip1, Hk2,
Apobec1, Zfp760, Tmed2, Srsf4, Ddit4l, Kctd7, Gm20491, Uggt2, Unc13b, Jak2, Bub1, Hpgd, Nfib, Magi1, Sh3pxd2b, Ahcyl1, D930020B18Rik, Gm2026, Plch1, Slx4ip, Thrb, Gm21769, Eml6, Col23a1, Ccdc184,
Gm28557, Gm14308, Zfp69, Zfp119b, Minpp1, Esco2, Kit, Zfp696, Kcnj10, Kpna2, Slco2b1, Ift81, Usp48, Zbtb37, Ckap2l, Prdm2, Uevld, AK157302, Gm20775, Gopc, Gm13301, Kcnk1, Zfp583, Cep43, Pygo1,
Serpina3k, Atp13a4, Aspm, RP23-359P19.1, Gm5320, Smg1, Slc30a5, Tram1, Fzd3, Epb41l2, Arhgef1, Tmem63a, Zc3h7a, Trim7, Ntmt2, Tpm3-rs7, Fmod, Ccdc69, Hdac10, Rbms3, Coq2, H2af-ps2, BC017158, Nudcd3, Miga1,
P2ry13, Gm7901, Kmt2c, Strn, Msr1, Vapa, Vps13a, Wdfy1, Hspa4, Ppp4r3a, Pi4kb, Ccny, Adss1, Gm10600, Tgds, Zfp870, Nr2e1, Trim29, Fanci, Map3k8, Slfn2, Tlr1, Dennd11, Plekhm3, Hps1

Down-regulated or lower (249):
1700003E16Rik, 1700123O20Rik, 1810010H24Rik, 2510002D24Rik, 5830417I10Rik, Acot13, Actg1, Actr10, Agap2, Ahsa1, Akr1a1, Akr1b1, Akr7a5, Ankrd35, Aptx, Arl16, Arpc1a, Asns, Asrgl1, Atp5f1b, Atp6v0c, Atp6v0e2, Atp6v1e1, Atp6v1g2, Atxn10,
Babam2, Bad, Bag5, Bambi, BC003965, Bex1, Bex3, Bex4, Bsg, Btf3, Bud31, Cacfd1, Caml, Carmil3, Cbx8, Ccdc166, Ccdc71, Ccl9, Ccnq, Cdk4, Cdkn2d, Cep19, Chchd6, Cirbp, Clk3,
Colgalt2, Commd2, Coro7, Cotl1, Cox16, Crip1, Cspg5, Ctxn1, Cuedc1, CYHR1, Dctn2, Ddx49, Dhrs1, Dnm1, Dusp26, Eef1akmt2, Eef1g, Eif2b4, Elp6, Eno1, Ephx1, Ess2, Exosc5, Fabp5, Fhl3,
Fibp, Fntb, Fxyd6, G6pc3, Gapdh, Gde1, Gjc1, Gm12191, Gm14681, Gm15772, GM21967, GM42742, Gm6166, Gm6368, Gm8399, Gmppa, Gng3, Gpsm1, Gsta4, Guk1, H1f2, H2-D1, H2-Q10, H2-Q2, H2-Q4,
H2-Q6, H2-T27, H2-T5, H2ac18, H2bc4, Idh2, Idh3b, Il17d, Isoc2b, Josd2, Kif1a, Klhdc3, Kpna2rt, Ldha, Lims2, Lrpap1, Fez1, Maf1, Map1a, Matk, Mdh1, Med10, Med4, Med9, Mrpl22,
Mrpl23-ps1, Mrpl44, Mrps26, mt-Nd3, Mtch2, Mycbp, Myl9, Naa10, Naa38, Ndufaf7, Ndufb5, Ndufv1, Ndufv3, Nhsl2, Nicn1, Nnat, Nol3, Nptx1, Oaz1, Ocel1, Ogfod3, Pdcl3, Pebp1, Pfdn2, Pfdn4,
Phb1, Phgdh, Phyhip, Pip5k1a, Pitpnm3, Plat, Plau, Pld3, Pllp, Plvap, Pnck, Prdx1, Prdx3, Psmb5, Psmb7, Pusl1, Pycr2, Qpct, Rab1b, Rai1, Ran, Rfc2, Riiad1, Rmnd5b, Rnaset2b,
Rnf25, Rpap1, Rpl13, Rpl7a, Rps18-ps6, Rps3a1, Rpusd4, Rrp1, Rrp7a, Rtca, Rtn1, Rtraf, S100a13, S100a16, S100a3, S100b, Scamp4, Scnm1, Sdhc, Sertad4b, Sidt1, Slc13a5, Slc25a25, Slc25a29, Slc48a1,
Smarcb1, Smim20, Smim3, Snca, Spin2c, Spr, Stmn3, Stoml2, Stub1, Syngr3, Taf12, Tagln3, Tango2, Tarbp2, Teddm1b, Tfr2, Tm2d2, Tm9sf4, Tmem120a, Tmem17, Tmem176a, Tmem254, Tmem9, Tnfaip8l1, Tomm34,
Tomm40l, Tpm3, Tram1l1, Trmt1, Tsc22d1, Tsfm, Tspan31, Tssc4, Tuba1a, Tubb2a, Ube2e3, Uba52, Ubxn8, Urod, Usf1, Vdac3, Vma22, Vps72, Vsnl1, Zfp1003, Zfp414, Zfp688, Zfp949, Zpr1

Gene list: Notch2 Conditional Cko Hippocampal GSE116773 1
Study: GSE116773
